GSE68156_3_v_4_dextran_mouse
Mus musculus (genes given as human orthologs), Harmonizome dataset RummaGEO Drug Perturbation Signatures

epithelial cells wt strain c57bl/6 vilcre none vs colon tg dss strain c57bl/6 vilcre cmvcanrf2 dextran sulfate sodium (RummaGEO, )

Study: GSE68156
Link: https://rummageo.com/term-search?q=GSE68156
Set type: drug perturbation
Association: gene-drug perturbation associations by differential expression of gene following drug perturbation
Measurement: gene expression by RNA-seq

Increased expression (1259):
CRABP1, RAB3B, USP13, HIF1A, TMEM156, TCEAL5, SV2B, GAS2L2, DNAI2, ZDBF2, HLA-DMA, LGI3, GFRA4, CALY, COL16A1, NRG3, WASF3, CFP, KDM1B, PLN, CNTN2, GNAO1, CELF4, RDH16, MEF2C,
REM1, TENM2, GALNT16, LRFN5, IGFBP7, CNTN5, GFRA2, KLHL6, TMEM252, PCP4, C1QA, AOC3, RABGEF1, PALM2AKAP2, FCER1G, TNFSF12, P2RY13, NTSR1, PRICKLE2, SYNPR, INKA1, KANK2, FN1, GAS1, ORM1,
HSPA12A, CSDC2, ABCD2, SRRM4, TTC28, PPP1R9B, SVIL, BRINP3, PRKAR1B, DENND2A, FBXO32, OBSL1, AXL, ACVRL1, FXYD7, RIN3, JCAD, GPR158, EPYC, DLC1, TRO, PLOD2, NCAM1, BEND6, LPAR1,
NMUR2, OLFML2B, GPNMB, DDR2, DPYSL4, TLN1, TSPAN9, TLR9, MAMDC2, YPEL4, PAX5, LRP3, CLIP3, MAPK8IP1, EBF4, ITGA1, ASPHD2, IGFBP2, SLC6A15, FJX1, SLC4A3, KCNK9, CNTN6, OPRL1, HIP1,
LAMC2, PPP1R12B, MINAR2, CKB, HEG1, ANKRD1, THBS3, SLC2A4, INKA2, GALNT13, BICD2, SNTG2, KIF7, TTBK2, ID4, TMEM64, FEZ1, CYFIP2, RAB31, APOE, CHL1, GALNT17, EXOC3L2, LGALS1, LRRC32,
LIX1, JAM2, TAC1, CFD, SACS, MYH11, EPHA8, ARHGEF25, TMOD1, KCNK13, PRRX2, PRPH, PFN2, STK32C, PPM1E, AASS, NCAM2, GNG8, CXCL12, AFF3, TUBB4A, PPP1R12A, FGF10, DACT1, MSC,
NID1, HSPB8, PAX9, PID1, DPP6, MGAT4A, TMEM47, DPP10, FERMT2, PLIN4, MMP19, JPH4, SPARC, ISLR, PKNOX2, FMO2, WNT9A, HVCN1, FAM124A, ADAMTS8, STAT3, BNC2, GRM6, CHRNA3, PPP2R2C,
SOX10, ARHGEF15, MTAP, RTN4RL2, PTPRZ1, FMNL1, ANK2, FILIP1L, SNCG, STOM, INSYN1, GPC4, MPDZ, CNN2, JPH1, RAB32, UCHL1, TRNP1, HMOX1, TUBA1A, SCG2, SOX8, ASB2, PARP3, CSPG4,
PDGFRB, NYNRIN, CRIP2, LPP, CCN2, KCNC2, FOXF2, KCNJ5, DRC2, CD109, PARM1, COL4A6, RAB6B, GPR161, CSRP1, ZBTB4, PCOLCE, SLITRK1, NES, DSC3, NAP1L5, KCNQ2, TRPV1, FLNA, NELL1,
IL36G, PLOD1, KCNJ12, LSP1, PLEKHO2, PIEZO1, CADM4, ADAM23, TWIST2, EPHA7, LRRTM2, APOBEC2, PPP1R14A, SVOP, ZNF251, MTURN, COL17A1, ART4, PANX2, MEIS1, CMYA5, PTGDR, PLEKHB1, PALM, FBXL7,
SLC5A7, C19orf38, BMP6, COL9A2, IL16, GPR137B, SVOPL, NEGR1, CNN1, RDX, ADCY5, PAPPA2, CARNS1, KCNA1, DNAAF9, GNS, PCDH9, MYPN, ZNF365, ADD2, IGFBP4, PLA2G7, ANGPT1, COL11A1, THPO,
SPEG, SSPN, LRRN2, TYROBP, TBXAS1, ADGRA1, CNRIP1, IPO13, RYBP, SORBS1, VSIR, GPC1, MYH2, LY86, COQ10B, COXFA4L2, CERCAM, ADAMTSL4, KCTD15, CAMK2G, TRIM47, ALK, ZEB1, NPY, FCRL5,
GPR149, FABP4, EFNA5, SGCA, SYNE1, GREM2, CDH13, ADGRB2, CCDC170, COLEC12, OMG, AGTPBP1, MEDAG, FXYD5, PAK3, MAB21L2, SLC24A2, SLC25A4, MCAM, KCNJ10, DCHS2, NCF1, TMEM169, HK3, PNCK,
CD248, SHISAL1, KCNG1, CALHM5, COL5A1, TLR7, SHISA3, ITGB2, SNAP25, TMEM43, DACT3, CYP7B1, MUSK, CNKSR2, KCNIP1, FAM131B, SV2A, HLA-DOA, SFRP2, MYO18B, SIPA1, MARVELD1, P2RX5, DOCK2, CFL2,
SLCO3A1, MAP1B, ADAM33, LTBP1, RSU1, GPR88, DIRAS1, PDLIM4, DOCK10, TRHDE, ITGBL1, TREM2, PTGIR, NPY4R, TRH, SATB1, NDRG4, BANK1, INSL5, HTR3B, LAT2, DCHS1, PDE5A, NPR1, MICALL1,
PPY, CYP19A1, TAFA5, KIRREL1, SULF1, NLGN1, RAB7B, LOXL1, ESYT1, FAM163A, RETN, ANXA6, HSPB2, VCL, FBXO2, SLITRK6, FMNL3, NTN3, PRDM6, ISM1, ABCC2, GPR37L1, PLA1A, VWA1, ST8SIA5,
JAM3, NELL2, RASL12, CYTH4, VWA5B1, FXYD6, FOXF1, FIBIN, NRSN2, KCNAB2, NOS1, ARMCX2, SLC7A10, LONRF2, EHD2, MAP7D3, SPHKAP, FHOD3, SPRY4, TNS2, TMCC2, GDF10, TMPRSS5, TSPYL1, RAVER2,
MR1, GABRB3, FGFR1, SPOCK1, WDR47, RPH3A, C1QC, NFATC4, TSPAN4, KIF5A, DLX2, REEP2, SCIMP, SSC5D, RTN4, MTSS2, MUC1, ASIC4, HOXD13, AHNAK2, FAM13C, RBPMS2, TUBB6, EMILIN1, THEMIS2,
SYT13, CLU, PTCHD1, SPSB1, PLXDC1, CALD1, CLVS1, PEA15, BRINP2, NEFM, POPDC1, PLA2G15, KCNV1, P3H2, EHBP1L1, IRS1, CAVIN3, PRKCB, KCND2, IRF5, SLC8A2, PCDH11X, TBXA2R, KIAA0408, RGS4,
MTCL2, DNMT3L, TTC9B, ITGA5, LGI4, WFDC1, GLP2R, OTULINL, S1PR4, PHACTR1, NGFR, REXO2, SYN2, PCDHA3, FGF11, POSTN, PRIMA1, GRIA1, ANAPC2, GAP43, EMP3, CTNNA3, RASL10B, MYH10, POFUT3,
PTGS1, SH3RF3, HS3ST5, IQSEC3, HOXD10, PRKAR1A, RAB39B, PRRG3, MFGE8, THBS4, HLX, OLFM1, LYL1, MASP1, CCKAR, ASAH1, CCDC136, CXCR5, EDA, APBA1, EDIL3, MYOCD, PDGFD, CACNB2, CORO1A,
DUSP6, HLF, ACTG2, SETD7, CDH12, PYGM, PITX1, NCF4, CTXN1, DLX1, DNAH1, FBN1, LSAMP, SPON2, TUBB3, TMEM179, S1PR3, LRTM2, NKX2-3, STX2, PBXIP1, CDC42EP3, RIC3, SAMD4A, HAND1,
TRIL, CPEB1, LTBP3, TCEAL3, CHST10, CPE, SLC12A4, PCDHA12, GHRL, CHD5, SLC6A17, FSTL1, ATP12A, ECM1, IL1RN, NEFL, CYTL1, DDO, FBXO27, FBXL2, HEY2, RBFOX3, CSF1, KLHL23, CAV3,
DKK3, ZNF804A, FAM181B, C1QTNF5, NPR2, EEIG2, SYNPO2, CALHM6, PRUNE2, CCR6, CAP2, TFEC, SYNDIG1, CTSK, PHF23, FAT3, MMP11, NAV3, ARHGAP44, RGS6, ICOSLG, KLHL29, TMEM204, PIP4K2A, CMTM5,
MAN1C1, FLOT2, SFRP1, RNASE6, FGF7, NALF1, MYL1, PDZRN4, GPR22, C14orf132, COL4A2, ARHGAP35, GSN, KIF1B, STMN3, DIRAS2, LRRC4C, ADRA2C, RUSC2, IL13RA2, DNER, PGM5, ZNF536, MRC1, KCNA5,
SDK1, CPED1, SNAP91, PCSK2, ABI3BP, PEG10, PDLIM7, ERLN, CADPS, EVC2, ADRB3, CD55, MEIS2, PCP4L1, RBPMS, CHST1, POPDC3, NXPH3, SLC18A3, ARAP3, ADAMTS2, HAND2, PPP1R3C, FOXD3, SLITRK5,
UPP1, CA5B, PALLD, PARVB, TNFAIP3, HTR1B, NOTCH2, DUSP26, NRXN2, TPM2, MAP7D2, TOX2, ENDOU, SNCA, RET, MATN2, WASF1, CSMD1, PPP1R18, VAT1L, HSPG2, SLC13A3, AOX1, CORO6, KCNQ5,
TAGLN, CHST12, PLAAT1, FBLL1, CRTAC1, RGS7BP, FBLN1, PKD1, TMEM200B, GRP, CCL19, PLS3, IL12B, HHATL, BIN1, GRIK3, SPOCK2, LYNX1, KRT5, SYT1, ADCYAP1R1, APBB1, SGCD, QPRT, HOXD12,
CLEC12A, AEBP1, KCNMB1, SNN, ALKAL1, MYO1F, PLVAP, OXR1, AFAP1L2, PRMT8, SLC10A4, SYT11, NAPB, TGFBR3, TINAGL1, ADGRG6, VSNL1, CAMSAP2, KIF1A, GDNF, NFAM1, IL18BP, ITIH5, SLC5A3, SUSD2,
ARHGAP10, PDE7B, CDH19, TM4SF1, KCNA2, NGF, MICAL3, DGKB, FNBP1, TM6SF1, MYOF, EPM2A, CASP14, DHH, RSPO3, PXDC1, ENAH, ITM2A, TACR3, LAPTM5, ZBTB47, MGP, RRAS, KIF5C, ANGPTL2,
LIX1L, ELAVL3, FOXP2, ENO2, SCN2A, AKT3, NMU, PTPRN, FRMD6, SEMA3G, CMTM3, CPNE4, CDH2, SLITRK3, KCNQ3, GRB10, MYLK, NIBAN1, LRRC4B, IP6K3, ADIPOQ, CCDC80, ITGA7, ADGRL1, SUSD5,
ADAMTSL1, ASB11, MAP7D1, EEF1A2, FXYD4, HEY1, NEU3, SPOCK3, SGCE, LPAR4, S100A4, LRRN1, FAM131A, DSCAML1, PRRT2, RAB8B, ANXA3, C1QL1, IL6ST, SDC3, DBN1, PHACTR3, PCDHAC2, SLC36A2, MYO1G,
SPARCL1, GNG2, DUSP3, SCOC, P2RY12, PHLDA3, BCAM, FILIP1, GDF5, ALDH1A3, DOCK6, FHL1, RIMS1, RYR2, C1QTNF7, PRRT3, CADM3, TNIP3, LIFR, MSRB3, DISP2, IL13RA1, CTXN3, GRB14, KCND3,
FAT4, PLXNB3, WSCD2, SLC24A3, VSIG1, LY9, AMIGO2, FAM180A, KCNT2, KCNS3, GCNT1, CXCL13, CCN4, TSPYL4, IFT57, ANKRD45, CLGN, ADAMTS20, IGLON5, DNM1, GASK1B, AP3M2, SYNM, TMEM271, ARHGAP29,
S100A11, RAB30, AJAP1, CILP, CCDC102A, DBH, RENBP, KCNK3, OTOR, HESX1, COL15A1, SCN7A, OLFM3, SYDE1, MEGF10, FKBP1B, FLNC, ZCCHC12, HTR3A, RCSD1, PLA2G4F, ANK1, CCDC93, CACNA1C, KRT17,
SHC2, SOSTDC1, TCERG1L, DCN, TIMP2, NEXN, ATP1A3, MRGPRF, QKI, LOC728392, ELK3, SHISA4, SYN1, SRPX, MRAP, CERS1, JAKMIP3, CSF1R, GJD3, ROBO2, ADGRA2, CD79A, RASGEF1C, BRSK1, LRCH2,
PRKACB, MCEMP1, ANGPT4, SNTB1, DTNA, ISL2, EML1, RILPL1, NOG, RNF207, GRIK1, ST3GAL2, MOXD1, LAMA5, FLRT1, GPRASP1, SFRP4, DMPK, TWIST1, AGGF1, CPNE6, ANXA1, NOTCH3, GLI3, SGCB,
LAMA1, TMEM158, SCN1B, ADGRD1, LUZP2, TMTC1, ARSJ, RASSF5, TTC8, IRAG1, PODN, ZFHX4, B3GALNT1, RTN1, STAC, MSN, AKAP6, STAB2, RRAD, CD37, TACR2, ITGB1, MAP6, NKD1, KLK15,
RNF144B, PRR33, SPON1, PBX3, GABRG2, LMO3, CPLX1, AK1, MAGI2, CD72, CA3, AHNAK, PTN, DLG4, NKD2, MBNL1, EPHA6, REEP1, TGM2, ATCAY, MAPK10, RGL1, ELMOD1, OPRK1, SLC1A7,
KCNA6, CPXM2, SLC46A1, MYO16, FAM20C, TNFRSF1A, CBARP, ARL4D, SLC15A1, DOK3, PIGZ, DDAH2, TSPAN11, SCRN1, LRFN2, HOXD11, CAVIN1, DES, RAB3IL1, CADM1, LIMS2, CHRM2, CHRDL1, WWC2, IGIP,
DLGAP2, KRT6A, ITGAV, WWTR1, DTHD1, ARHGDIB, C1orf216, COL4A1, JPH2, BGLAP, MYL9, CCSER2, CD22, SLC8A3, MYCBP2, PJA2, SCG3, LAMC1, C1RL, RASSF8, RIT2, HSPB1, SYNGR3, ARHGAP25, MRC2,
SNAI2, GDF3, FSTL5, ZNF583, EBF2, PPM1L, FRZB, CDH18, ITGB3, TRPS1, TCF21, PHOX2B, OTOGL, CDON, FAM8A1, ENPP2, TGFB1I1, LRRC3, CALB2, MMP17, POPDC2, PIANP, KLHL30, SEPTIN9, TTLL7,
TMEM200C, PLTP, KLHL38, SLC45A3, FAM78B, TLCD5, LMOD1, SPRN, HEYL, PCDH19, CELF2, NCS1, ATP2B4, TSPAN2, ADCY7, SOD3, CPT1C, HTR7, ANO5, CD93, CLIP4, ALDH3A1, ELAVL2, DAB2, TENM3,
VIP, NRXN1, MAPK8IP2, DMD, GPBAR1, BMPR1B, ACSL6, HMGN3, KCNB1, FGF13, ADAMTS15, PPP1R12C, TRPC4, PYGO1, CD52, GPX8, ZFPM2, GRM7, TAGAP, GM2A, EMILIN2, S100A14, CPXM1, PTH1R, STUM,
MAP1A, ATP2B3, IL34, YWHAG, MYT1L, CLDN8, PAMR1, PTGIS, RAB12, SERPINB11, CARTPT, GNG4, RBFOX1, TPM1, CBLN2, GJB4, NRSN1, GPM6B, HSPB7, LHX6, SCUBE2, ZCCHC18, HS3ST2, GATA2, FBXO41,
GFRA1, MXRA8, PDLIM3, MAGEE1, SLC35F1, EVX2, STRA6, CLMP, PSD, NDN, NSG2, CCDC8, PLPPR5, MPPED2, TEX15, NBL1, NAP1L2, ASB5, PLPP3, HSPB6, SYT4, IL6R, NRROS, NAB2, TNNT2,
GLI2, FOLR2, MAG, HLA-DMB, KCNQ4, CKM, PYY, PLEKHO1, ITGA9, EFEMP2, RXRG, BCR, NALCN, ABCC4, ARHGEF17, SCN9A, ITPKB, PRKG1, ACKR1, TIPE3, ARHGEF9, RAB34, ZNF385A, KCNG4, FAM171B,
NIPAL4, EPDR1, KIF3C, MTCL3, RHOJ, APLP2, CNTN1, STXBP1, OLFML2A, PCDH10, LBP, SULT4A1, HIC1, SEMA3E, KIAA1614, FAXC, PDZRN3, NT5E, DPYSL3, CEND1, RAB11FIP5, STMN2, TTC12, CACNG7, RSPO2,
TRERF1, PLXNC1, ST6GALNAC5, NKX3-2, MUSTN1, TRPV3, VPREB3, STMN4, TAGLN3, FOXS1, NUMBL, STBD1, ITGA8, NCKAP1L, MN1, ADAMTS6, HCLS1, PLXDC2, PABPC1L2B, RYR3, PCBP3, PHF24, EPHB6, TNS1, ADARB1,
GGH, PCDH7, GPR176, CAPN2, CDH6, RGS5, SOCS5, DRAXIN, SMTN, SLC28A3, GNB4, OXSR1, SPINK1, ASTN1, GGTA1, RASSF2, SLMAP, SERPINE1, CYP2E1, LEP, ACTA2, TRPV2, ELOVL4, CAV1, INA,
ATP1B2, SORCS1, ART3, VGLL3, TMEM255A, MYOM1, TGM3, NKAIN2, RUBCNL

Decreased expression (250):
A4GNT, ACSF2, ACSS1, ADAM18, ADGRG1, AFM, AGR2, AIFM3, AKAP19, ALDH1B1, AMT, ANG, ANKS6, ANO7, ANXA13, AP4M1, ARHGEF28, ARL14, ASB16, ASCL2, ASPG, AUTS2, B3GNT6, B4GALNT1, BAIAP2L2,
BBC3, BCAT2, BEND7, BSN, C12orf56, C5, CA12, CA8, CAMSAP3, CBFA2T3, CBS, CCN3, CCNA1, CD24, CDK5RAP3, CDO1, CDX2, CERS6, CFTR, CGREF1, CHN2, CHRM1, CHRNA1, CITED4, CLCA1,
CLDN15, CLDN2, CLN6, CLPS, CPS1, CREB3L4, DELE1, DKKL1, EEPD1, EFNA4, EGF, ELAPOR1, ENGASE, EPHB2, ETV5, EYA2, FABP2, FAM107B, FAM117B, FAM221A, FAR2, FAT2, FBP1, FDPS, FFAR2,
FKBP11, FNDC5, FUT1, FXYD3, FZD10, GALK2, GALNT10, GALNT12, GALNT5, GCNT3, GHRHR, GJB2, GOLGA5, GORAB, GREB1, GRPR, GUCA2B, HMGA1, HMGA2, HMGB2, HMGB3, HOMER2, HOPX, HOXB6, HOXB8,
HOXB9, HOXD1, HOXD4, HPD, HSD17B14, IDI1, IGDCC4, IMPDH1, INSIG1, INSRR, IRX4, ITLN1, KCNH3, KCNN4, KCNQ1, KCTD14, KDELR3, KIF12, KIT, KLHDC8A, LARGE2, LGALS2, LGR5, LSS, MALRD1,
MAP3K21, MCM7, MFSD6L, MIA3, MLXIPL, MS4A18, MTHFD1, MUC2, MUC3A, MUC4, MVD, MXD4, MYB, MYO1B, MYRIP, NECTIN1, NOXA1, NR2E3, NTRK2, NUPR1, ODC1, OR10Z1, OTC, PABPC4, PCDH17,
PCSK9, PDE2A, PDE8B, PDIA5, PGM3, PI4K2B, PIMREG, PIPOX, PKMYT1, PKP1, PLA2G4C, PLA2G4D, PLAAT3, PLET1, PLK1, PMF1, PNLIPRP1, POC1A, POLD2, POU2AF2, POU2F3, PRLR, PROC, PRODH, PSTPIP2,
PTPRD, PTPRN2, PUS1, PYCR1, RAP1GAP, RASA4, RBBP8NL, RDH11, REC8, REEP4, REG4, RETNLB, RGS17, RNASE4, RNF32, RPH3AL, RPL12, RPL3, RPN2, RTKN, RTN4R, RUSF1, RUVBL2, SAMD10, SARS2,
SGF29, SGMS2, SH2D6, SH2D7, SHANK2, SHF, SHH, SHMT1, SLC12A8, SLC17A2, SLC17A9, SLC27A2, SLC2A10, SLC35F2, SLC35G2, SLC39A11, SLC39A8, SLC6A6, SLC7A4, SMIM33, SMIM38, SNX20, SPDEF, SPINK4, SPTA1,
ST3GAL4, ST6GALNAC2, SYT7, SYTL4, TARS1, TBC1D4, TEX9, TFAM, TFAP4, TIPE1, TMED6, TMEM183A, TMEM44, TMEM97, TMSB10, TOX3, TPSG1, TRPM5, TSPAN13, TXNDC5, UNG, URAD, USP3, VSIG2, XYLB
